# GSE201882,GSE201883 3 V 4 INTERFERON GAMMA MOUSE

Organism: Mus musculus
Source: Enrichr library RummaGEO DrugPerturbations 2025
Set type: genes differentially expressed after treatment with a drug or compound
Resource: https://rummageo.com/

Up-regulated or higher (90):
Aar2, Acyp1, Arf3, Arid5a, Art3, Bmp2k, Brd2, Brdt, C2cd2l, Capn1, Ccl5, Ccno, Cd274, Cdc6, Cops8, Cpeb4, Crkl, Crnkl1, Csrnp1, Ctdspl2, Cxcl9, Dtx3l, Dusp5, Egr1, Eif2ak2,
Entpd7, Fam151b, Fam98b, Fbxo21, Flywch1, Galnt12, Gca, Gfod1, Hexim1, Hook1, Hp, Ifih1, Ing3, Ino80b, Irf1, Irf7, Irf8, Jun, Lcp2, Leng1, Mark2, Masp1, Mtfr2, Myom2, Ncoa7,
Neurl1a, Nfatc2ip, Nrf1, Pals1, Parp14, Pcif1, Pou4f1, Prex2, Psmb9, Rabgef1, Rfxap, Rilpl2, Rnd1, Rnf213, Rtp4, Sh3bgr, Sirt1, Smap2, Smim10l2a, Smim40, Snapc1, Snrk, Socs1, Spc25, Srsf6,
Stat1, Stimate, Taok3, Tap1, Tcp11, Terf2ip, Tmem170, Tollip, Tor3a, Trim21, Trim25, Ube2l6, Ubtfl1, Wfs1, Zhx3

Down-regulated or lower (341):
Phldb1, Tnfsf15, Runx3, Stox2, Plin2, Zfhx3, Syn3, Pgf, Jag1, Hyal1, Lbh, Tnnt2, Myo18a, Arl4c, TP63, Pla2g6, Tfap2b, Pik3ip1, Trpv3, Igfbp5, Mtss1, Pi15, Irf2bpl, Nrp2, Trib2,
Cnih3, Avpi1, Nbea, Prss23, Usp36, Zfp36l2, Sltm, Hapstr2, F2rl1, Tns4, Erf, Vdr, Pdgfra, Pdzrn3, Palld, Kitl, Sox4, Swap70, Cd200, Mafb, Ggta1, Clip4, Smarca2, Zfp521, Lgr4,
Bnc1, Cdca7l, Tle3, Fads2, Osbpl3, Sox2, Mef2c, Afap1l2, Klf3, Edn1, Enc1, Fjx1, Erg, Fst, Fzr1, Lgr6, Phlda1, Rrp1b, Foxp1, Tfap2a, Zc3h12a, Eps8, Cdkn1b, Ppargc1a, Dlx5,
Bcl11a, Inhba, Inpp1, Chdh, Fut1, Rai14, Arl4a, Kcnn4, Tnrc18, Cadm1, Jmjd1c, Flt1, Pwwp2b, Arid5b, Adgrl2, Tpm1, Gja1, Ccdc9b, Sgk1, Oxsr1, Nrp1, Ehf, Jade1, Frmd4a, Pakap,
Epb41l4a, Inhbb, Ephb4, Sap30, Efnb1, Macc1, Ncor2, Sspn, Ptch1, Dyrk3, Aqp5, Bhlhe41, Rassf10, Sox12, Fasn, Runx1, Knop1, Fut9, E2f2, Btbd3, Mecom, Trpv6, Uhrf2, Hlf, Krt6a,
Ctnnal1, Cyp26b1, Fzd7, Elovl6, Spry4, Pbx1, Rara, Ndrg1, Irx5, Bcl7a, Cnot12, Prtg, Pard3, Ankrd1, Vgll4, Dusp7, Il6, Etv4, Clock, Zc2hc1a, Shisa8, Dlc1, Mex3a, Klf4, Socs5,
Tsr1, Mast4, Synpo, Foxc1, Npr3, Tacc2, Pawr, Cemip2, Igsf3, LTO1, Ahr, Ddit4, Prlr, Dusp4, Sik1, Raph1, Lifr, Nr2f2, Dbi, Itpripl1, Notch1, Foxe1, Ccnd2, Srcin1, Pdgfb,
Klhdc7a, Cald1, Rgma, Rock2, Proser2, Jmy, Utrn, Sox11, Wwp2, Gata3, Fbxo32, Id4, Fibin, Plekhh2, Plekha7, Rassf3, Prkg2, Id2, KIAA1217, Wnt7b, Pcdh18, Zbtb7c, Jade2, Mdn1, KIAA0040,
Tcf7l2, Adra1d, Myo10, Dspp, Golim4, Acsl3, Trps1, Arhgap6, Lpin1, Akap6, Plch2, Cxcr5, Klf13, Camk2n1, Foxq1, Hey1, Arrdc3, Ahnak, Insig1, Crybg1, Utp25, Lonrf1, Dact2, Vwa1, Klf7,
Sostdc1, Kif26a, Sh3pxd2a, Kit, Sqle, Sinhcaf, Krt80, Brinp3, Ddit4l, Cyp1b1, Grik3, Il17rb, Smad7, Snx18, Phlpp1, Iffo2, Bcl9l, Polr1g, Flrt1, Dst, Nrep, Fermt1, Nacc2, Fgfbp1, Rflnb,
Klf6, Lima1, Nkd2, Bcl11b, Tbx15, Zfp827, Stk10, Mrgpre, Lama4, Aspa, Tgfb2, Pde7a, Adamts1, Adamts5, Map4k4, Irf2bp2, Vegfc, Myc, Exosc7, Espn, Nedd4, Nav2, Cgnl1, Pappa, Nfe2l2, Zfp36l1,
Tsc22d1, Tfap2c, Pitpnc1, Vdac1, Cavin2, Ahdc1, Nfic, Deptor, Clip2, Plec, Kirrel1, Atp6v0a4, Pmepa1, Hs3st1, Sertad4, Gjb4, Slc5a3, Ptma, Nol8, Krt14, Snai2, Palmd, Nedd9, Polr3g, Chd3,
Rfxank, Bach2, Ldlrad4, Ntrk2, Pik3r1, Bahcc1, Sestd1, Irx3, Ldlrap1, Nyap1, Lhfpl2, Ppargc1b, Plekho1, Auts2, Trib1, Thbs1, Egflam, Stard4, Has2, Nrip1, Ets1, Lrrc75b, Enah, Bcor, Tanc2,
Gnl3, Flrt2, 2900026A02Rik, Tcim, Dsg3, Peak1, Vegfa, Ccr10, Aqp9, Lpar1, Cp, Lrrfip1, Rabep1, Ldlr, Cited2

Study: GSE201882, GSE201883
